Organism: Homo sapiens
Source: Enrichr library RNAseq Automatic GEO Signatures Human
Set type: genes differentially expressed between conditions of a GEO RNA-seq study

Up-regulated or higher (250):
AC018892.3 AC240274.1 AC241377.1 ACACA ACLY ACSL1 ACSS2 ACTR8 ADGRV1 AFF1 ALOX12B ANKHD1-EIF4EBP3 AP3S2 APOBEC3G ARRDC3 ATG2B ATP2B1 BCORL1 BLTP1 C1orf216 C2orf15 C6orf89 CARF CBLB CCDC8
CCSER2 CDRT15P14 CEP170 CFAP68 CHD2 CHMP4C CLCN5 CLCN6 CLDN20 COBLL1 CSRNP2 CTB-16J4.1 CTD-2550O8.5 CYP1A1 CYP2E1 DCAF10 DHCR7 DHRS1 DIO3 DMXL1 DNAAF19 DNAAF4 DNAJC10 DNAJC28 DOP1A
DQX1 DRC8 DSC2 DSC3 DYNC2H1 DYNLT2B EFL1P2 EMB EML5 ERAP1 FADS1 FAM229B FASN FBXO15 FDFT1 FDPS FGL1 FLT3 FOXD4L4 FOXN4 FSBP FUT3 GAB3 GALNT1 GGPS1
GPNMB GSK3B HEMGN HMGCR HS2ST1 HSD17B6 IDNK IL1RN INSIG1 IQCN ITGA9 KCNAB1 KIAA0408 KIAA1143 KIF3A KIF3C KLHL10 KRCC1 LBHD1 LCORL LMLN LPIN1 LRRC31 LRRC37A17P LSS
LYRM1 LYST MAN1A2 MAP1B MCTP2 ME1 MFAP3L MFSD8 MLXIP MR1 MSH4 MSMO1 MT-ND4L MTRNR2L11 MVD NBEAP3 NBPF1 NBPF12 NBPF20 NBPF25P NBPF9 NCOA2 NCOA7 NEK8 NPIPB6
NRBF2P5 NTRK3 OLFML1 OPHN1 OSBPL6 P4HA1 PANK3 PDE10A PEX10 PGRMC2 PIERCE2 PIK3C2A PIK3CA PLGLB1 PMS2P4 POLN PPM1L PRKCH PRPF39 PTPN13 RAB39B RAB3GAP2 RAB6C RAP2A REEP1
RETSAT RICTOR RIGI RNF144B RNF146 RNF170 RNF41 ROCK1P1 RP11-111H13.1 RP11-1415C14.3 RP11-403F21.4 RP11-512M8.5 RP11-599B13.9 RP11-6L6.2 RP11-777F6.3 RP11-795F19.5 RP11-927P21.5 RPAP2 RPGRIP1L RPL32P29 RPS4XP16 RSAD1 RSPH4A RSU1 RWDD2B
SAMD13 SC5D SCD SEC11C SEL1L3 SHBG SIRPB1 SLC10A5 SLC12A6 SLC16A13 SLC35A1 SLC50A1 SLC71A1 SLFN5 SMIM2 SNURF SNX16 SNX18P25 SOS2 SPATA17 SPTAN1 ST3GAL1 ST6GALNAC2 STARD4 STEAP1
STK38 SUPT7L SYNRG TANC1 TAPT1 TAS2R20 TAS2R64P TBC1D8B THRSP TLN2 TMC1 TMEM106B TMEM135 TMEM170B TMEM45A TMOD2 TNC TP53TG3 TPTE2P6 TRAK2 TTC13 TVP23C-CDRT4 UBE3B UGT2B4 USO1
USP45 VEZT VLDLR VPS13C WASHC2A WASHC2C WDR19 ZBTB1 ZDHHC8BP ZFP90 ZFY ZMPSTE24 ZNF10 ZNF175 ZNF182 ZNF449 ZNF461 ZNF585B ZNF596 ZNF774 ZNF789 ZNF793 ZNF81 ZNF846 ZSCAN30

Down-regulated or lower (250):
RP5-862P8.2, PTPRC, CDR2L, TPGS1, TIMM13, SOX8, GRK6, FOXP4, SIN3A, RP11-551L14.7, MEX3D, DLX1, IRX6, PLCXD1, PAQR4, OR6L2P, DUSP4, SF1, DDX43, MMP15, MTMR14, FHOD1, TPST2, ISOC2, IRF3,
EFNB1, ADAT3, REEP6, SPHK1, AC024592.12, IER2, SMIM10L2B, MAP1S, IMPA2, SOWAHC, CITED4, FAM219A, PARP11, PLA2G4E, CKB, NUBP2, HPCAL1, YRDC, SH2B3, FGFR4, DOT1L, POU3F3, TRNP1, PAX9, CTB-50L17.10,
RP13-39P12.2, CORO1A, AL078584.1, YDJC, CBX2, TBC1D10A, RUSC1, ATG4D, TINF2, ZNF256, CCDC85B, MNT, NANOS1, VPS37B, VDR, SRF, RGCC, NEURL1B, TMEM191B, PDK2, PHF2P2, SP1, NUMBL, BCL3, CNOT3,
DUSP9, KRI1, IFFO2, RBM42, NPHP4, C19orf48P, SSNA1, SLC39A4, MTCP1, LRRC3, SLC16A10, HYAL3, HMG20B, MICAL2, PHLDA2, MYDGF, KCNK5, PCBP1, NOX5, TNIP2, KIAA0930, RALY, GCNT7, TUBB6, STARD9,
RTKN, KCNS3, SPATA2L, MARCHF2, U2AF1, MAK, ELK1, SACK1F, PNPLA2, VAV2, SAMD4B, HES4, KREMEN2, GDF1, DCAF11, UBE2J2, PLEKHG2, ARHGAP33, SH2B2, DAZAP1, SMTN, TNFRSF8, SMAD6, NAA80, MIDN,
PGF, REXO1, ARL4C, HOXA6, FAM110A, ARHGEF19, H1-10, RCN3, PPAN-P2RY11, TFAP2C, FLYWCH2, CHERP, FGFR3, EFHD2, PTGS1, PHLPP1, C1QL1, MAP2K3, PPFIA3, BRAT1, EPOP, SLC35E4, SLC25A22, GRB7, KLRK1,
MAP4K2, RADIL, KLHL26, RTL8A, RP11-568K15.1, SNAI1, LBH, SH3PXD2B, RGS9, CAMK2N2, TEDC1, TMEM52, TTLL12, HES1, AKT1, MRPL4, C19orf81, CSRNP1, GVQW1, SETD1A, IRF2BP1, NR4A1, PIM2, TEAD4, CCNE1,
SPATC1L, LHX2, ALKBH2, LY6E, IMP3, AC006116.20, NRARP, RP11-350O14.18, ZDHHC12, ADNP2, CCDC124, HEY1, SLC66A2, FAM89A, SKOR2, NDUFA11, RPRML, RP11-80H5.5, TSC22D2, CARD10, MEN1, PLEKHF1, SNAPC2, JUNB, COQ8B,
OCEL1, CAMTA1, DZIP1, CDKN2D, NKD1, ACHE, SP4, NFKB2, TYSND1, DPYSL4, PRKD2, ALOXE3, RP11-192H23.4, DUSP5, PBX4, LDLRAD3, MAP3K11, AVPI1, FDXR, NFIX, SF3A2, SCAF1, RAET1G, DNAJC22, REX1BD,
IRF7, TSPAN4, TENT5C, PDE4A, GRIN1, C1QTNF2, MAFK, MXD3, SPDEF, CTDSP1, STIMATE-MUSTN1, RHOBTB2, TAF4B, PKHD1, MAP3K14, OGA, DCXR, PPP1R9B, AKNA, SDF2L1, RFLNB, HSPA12B, CCDC9, ZBTB7B, CKLF-CMTM1

Gene set: O-Glcnac Transferase Fine-Tunes Myc-Dependent GSE121472 3
Study: GSE121472
